# Compensatory Preserve Pressure Pgi2 GSE115916 1

Organism: Mus musculus
Source: Enrichr library RNAseq Automatic GEO Signatures Mouse
Set type: genes differentially expressed between conditions of a GEO RNA-seq study

Up-regulated or higher (250):
Zmpste24, Slit3, Usp22, Prepl, Prep, Glg1, Bpnt1, Itpr1, Eif4g3, Cat, Sec23b, Lmtk2, Lclat1, Fmo5, Pik3cb, Hsd17b7, Nt5e, Tob1, Gbe1, Abhd3, Cs, Dyrk2, Scnn1g, Mtmr9, Ppp1r16b,
Sorbs1, Ipp, Rreb1, Pm20d2, Iars1, Ncoa2, Ddx19a, Lmbrd2, Lman1, Arhgap24, Ankib1, Prkar1a, Susd6, Ncoa4, Arid5b, Ube3c, Slc2a12, Them7, Pdcd6ip, Marveld2, AC139131.1, Oxsm, Cpox, Acvr1b, Bnc2,
Galnt1, Pcyox1, Tshz1, Igkv3-10, Mtmr10, Ints2, Kcnj15, Clint1, Slc9a3, Hmgcs1, Tmcc3, Snx9, Cnn1, Slc25a21, Arhgap1, Pde8a, Nsf, Abat, Alg10, Myo1d, Podxl, Thbd, Enpep, Sult1d1, Pdzd2,
Gk, Txnrd1, Slc16a12, Il22ra1, Entpd5, Nudt12, Tmem260, Phlpp1, Rbl2, Cog6, Zswim5, Bach1, Dnajc16, Dcaf7, Gm10052, Eif4ebp2, Dock9, Suox, Foxn3, Eps8, Atic, Pls1, Inpp5b, Hnrnpul1, Tdrd7,
Dip2a, Rnf6, Tm9sf1, Trappc10, Virma, Chdh, Slain2, Nup58, Dpyd, Wasf2, Tmem26, Tbc1d5, Gpam, Sgms1, Slc4a4, Clic4, Taco1, Nckap1, Add3, Cep104, Chst11, Zmiz1, Wwc2, Ppp2r1b, Ca2,
Sntb1, Ppara, Gm12573, Igsf23, Klhl3, Galnt11, Actr2, Aldh6a1, Fads2, Clic5, Lap3, Lrrk2, Sae1, Spats2l, Slc6a6, Tspyl1, Gphn, Cdh2, Idh3a, Pcdhgb4, Enpp3, A1cf, Pabir2, Acly, Rpusd2,
Depdc1b, Gosr1, Xxylt1, Oat, Rab5b, Ighv1-72, Uprt, Gnl3l, Ceacam19, Casr, Cth, Stk24, Rassf8, Snx18, Eif4g1, Flrt1, Zdhhc5, Hykk, Tollip, Rdh11, Tpk1, Igha, Acad11, Atp7a, Crim1,
Slc25a30, Exoc4, Sipa1l2, Pcyt1a, Ptgir, Samd9l, Sec23a, Abhd2, Trpc1, Bcl2l13, Cul4a, Tm9sf4, St8sia6, Cpped1, Atp6v1a, RP23-179K7.3, Snx27, Mapkap1, Mtor, Hipk2, Pigg, Atp6v0a4, Slc9d1, Vcl, Dhx34,
Golim4, App, Stam2, Arfgef2, Ndst1, Dbt, Pcbp1, Cox15, Snx29, Fam177a2, Klf12, Adcy9, Slc16a10, Dnajc6, Syde2, Sec24d, Sh3bp5, Fbxo40, Pptc7, Papss1, Erlin2, Tmem267, Gpd1l, Umad1, Pnma8b,
Scpep1, Dars1, Lrba, Pdhx, Slc10a2, Mmut, Klf9, RP23-414I24.11, Prkar2a, Slc16a9, Slc29a3, Arhgap5, Slc25a13, Slc35e1, Ldlrad3, Msn, Nhlrc2, Map2k1, Pde4dip, Gstcd, Gm11992, Garem1, Pacsin2, Ttc7b, Tspan14

Down-regulated or lower (250):
Gm14308, Gm15446, Zfas1, Spmip3, Slirp, Rps17, Rps13-ps2, Snhg11, Micos10, BC035044, Gm4613, 1500011B03Rik, Ctla2a, Uba7, Srp14, Chkb, Dph3, Rpl22, Zfp1003, 9330159F19Rik, BC028528, Rps27a, Plgrkt, Tma7, Hoxb3,
Clec4b1, Lilrb4b, Tpcn2, 9930012K11Rik, Dock3, C1d, Atp6v1g3, Rps24, Tmsb15b1, Gm4631, Nfkbid, Ift25, Cox7b, Cript, Cox16, Defb2, Znhit3, Rps25, Gm14410, Mucl2, Pet100, Ssbp1, Tmsb4x, Flt3l, Rps23-ps1,
Svbp, Dusp12, Zfp235, C5ar2, Gm42715, Zfp511, Cep20, Gm38356, Rpl22l1, Itgb3bp, Pnldc1, Med21, Snrpe, Cd300c2, Srp19, Churc1, Zcrb1, Gm4724, Gabbr1, Zfp932, Vcf2, Pstk, Gm19065, Spink10, Camta1,
Rhebl1, Rpl15-ps3, Tmem256, Pigx, Eef1b2, Stard3nl, Clec2d, Rpl34, Sec11c, Mrps33, Ciao2a, Smim11, Tomm7, Abracl, Mettl23, Rpl36a-ps2, Zcchc7, GM11518, Inafm1, Gng10, Zfp692, Ccdc62, Zfta, Rasa4, Zfp296,
Rpsa-ps9, Ndufb2, Gm10288, Brd8dc, GM20678, Mterf4, Ttc32, Metap1d, Gm17546, Arpc5l, Rpl31, Tm2d1, Gnrh1, Gm7536, Rpl30, Mcee, Gm5805, Gm4332, Cenatac, Chchd1, Gm10136, Mrpl33, Pot1b, Gm28438, Gngt2,
Krabd5, Dpy30, Polr2k, Gm10912, Gm15500, Slc39a2, Zfp108, Nme-ps1, Tbca, Lsm5, mt-Cytb, Fam162a, Ybx2, Pts, Zfp488, Cd46, Mbnl3, Tsacc, Lgals4, Mapk12, Rpl35a, Atp5mk, Itgb1bp1, Rgs11, Zfp446,
Akap8l, Mettl25b, mt-Co3, Rps3a1, Immp1l, Pfdn5, Gm4787, Acyp2, Slc25a14, Ccdc198, Cops9, Clk2, Ccm2l, Hypk, Ccdc61, Rpl39, Fam229b, Frey1, Sptssa, Rpl26, Dnajc15, mt-Nd6, Gm6030, Rps27, Or51ab3,
Rps27l, Nrbp2, Ankrd16, Rps7-ps3, Cfap96, Atp6-ps, Kbtbd3, AC182748.2, Vti1b, Zfp772, Gm28661, Pabpn1, Cfap69, Zfp94, Mapk1ip1, Gm10177, Pan2, Plac8, Folr2, Smim26, Slc1a5, Casp4, Sdhaf4, Tnip2, Tagap1,
Rnf7, Rpl32, Zfp579, Aopep, Sec61g, Rps15a, Gm29216, Bbip1, Atp5mj, Sumo1, Zfp560, Adam8, Shfl, Kremen2, Pdcd5-ps, Gm8213, Eaf2, Zfp950, Rpl31-ps8, Gm8186, Slc2a4rg-ps, Rpl17, Rpl9, Gm13341, Lsm1,
9430015G10Rik, Cox7a2, Acrbp, Qpctl, Arhgef25, Rwdd1, Pirb, Stac3, Rpl27a, Npff, Snx22, Bcl2a1b, Pam16l, Ube2d-ps, Rpl17-ps9, Gtf2a2, Timm8b, Pfdn4, Prl8a1, Gng11, Gm11783, A630001G21Rik, Coxfa4, Pigp, Gm12338

Study: GSE115916
